# NVP-BHG712_LS 180

Organism: Homo sapiens
Source: Harmonizome dataset Tahoe Therapeutics Tahoe 100M Perturbation Atlas
Set type: drug perturbation
Association: gene-drug perturbation associations by differential expression of gene following drug perturbation
Measurement: gene expression by RNA-seq

NVP-BHG712 perturbation in LS 180 cell line (Tahoe Therapeutics)

Increased expression (100):
HSP90AA1 TMSB10 ACTG1 SLC12A2 MUC6 RPS12 RPS8 RPL35A RPS6 TPT1 RPS3 FTL PTMA MYO1E RPL37A B2M RPS19 MUC5AC RPL31 KTN1 LOC102724023 EEF2 HSPA8 ENO1 MT2A
LOC112694756 SRRM2 RPL9 CALM1 RPL34 SYNE2 RPL36 RPL23 FAT1 TPM4 MBNL1 EZR EGFR RPS13 RPL19 RPS17 RAD51B VCL RPL37 RPS27 RPS27A RPLP1 RPL11 TUBB4B VEGFA
RPL12 RPS14 EPHB2 SLC38A2 RPL7 EXT1 ATP1B1 RACK1 RPL27 LGALS3 POTEF ZC3HAV1 TPI1 RPL26 PDLIM5 LMNA AFF1 RPS25 MYH14 PITPNC1 DSPP ENO2 HSP90AB1 DNAJA1 CD55
S100A6 PRDX2 PA2G4 ISG15 SPTAN1 MLEC PPP3CA RPL18 JUN LGR4 RPS29 COX4I1 MARCHF3 RPL3 SOX4 MCL1 PPP1R15A SPTBN1 RHOA RPLP2 SOX9 RPLP0 IMMP2L PTPRK DDX60

Decreased expression (100):
HSPA5, MDM2, SLC7A11, HSP90B1, GAPDH, TNFRSF10B, GPRC5A, GOLGA4, RNF43, EREG, FAM13A, ZFAND3, SCD, FBXW7, GPHN, HSD17B12, MON2, KDM3A, COG5, OGA, PRSS3, RBM39, ARHGAP32, MED13L, ZNF292,
H1-0, CD46, TNS4, NDRG1, AP3B1, INSIG1, BTBD9, NPSR1, TRIM2, BIRC6, USP3, PAN3, PPARG, RNF145, SEC31A, MBNL2, KDM7A, DSCAM, SETD5, TM9SF3, TNKS, PUM2, ZMYM2, ARFGEF2, SREBF2,
KRT8, ABHD17C, PPP2R2A, NCOR1, DERA, GSK3B, PTEN, SBF2, PIK3C2A, FNDC3B, NFIA, RAB1A, SERINC5, ETNK1, BCKDHB, PDIA4, PRAG1, TANC1, NBAS, MBD5, STRN3, EHF, SEC24D, GNAQ, GCC2,
UBA6, PCCA, COPB1, NF1, DLG1, PTBP3, PTPRR, BRWD1, ESRP1, CANX, GPCPD1, TFRC, GDF15, PRELID2, LCORL, EXOC1, GARS1, CDH17, NAMPT, TBL1XR1, KLF3, RRBP1, SHROOM3, SERPINB5, WDFY3
